# CPC007 MCF7 24H-ncgc00188740-01-10.0

Organism: Homo sapiens
Source: Enrichr library LINCS L1000 Chem Pert
Set type: genes differentially expressed after treatment with a drug or compound
Resource: https://clue.io/

Up-regulated or higher (80):
TLCD3A, C1orf35, SPEN, CACNG5, EPOR, MELK, ATP8A1, DPYD, IGHM, ITGAE, CREB1, ACTG1, ERLIN1, CLDN15, ALDH3A1, CYLD, B9D2, SOX11, EDA2R, EIF5B, CDHR1, CIB2, BMP10, SH3BP5, ADAMTS7,
BNC2, LOXL1, APOE, HNRNPA3, RRP8, PAX8, PRCP, RNF34, ADH5, ZNF586, PKP3, ATP2B1, DICER1, ABCA5, ENSA, VWA7, SMC1A, GAPDH, DTL, HSPH1, PKLR, ABCA6, ALMS1, ACAA2, ZWILCH,
DDX18, C11orf71, EI24, DRD1, CAPRIN1, ZWINT, APEH, GPC1, SYNGR3, DMWD, TRIM13, ARIH1, ALDOB, PTK2B, MIA2, UBQLN2, ENDOU, LYRM1, ERGIC3, SNCA, DPT, ITGA8, ARID5B, HSP90B1, PROM1,
PPWD1, HOMER2, CCDC59, CPN2, APBA1

Down-regulated or lower (41):
CHD3, GRK3, FUT2, UBR5, ZNF10, RNF128, CD320, ANGPT2, ANKRD36BP2, SRC, SHC1, LSM14A, MARS1, CDC16, CES3, AAK1, FGFR3, GUCY1A2, JMJD6, KIFBP, DBP, INHBE, BABAM2, CENPN, DUSP3,
DNTTIP2, ELK4, COCH, GPATCH3, DSP, OXCT1, AMD1, PAK4, ZC2HC1C, CCNC, ANAPC5, ANK2, TIMM17B, DUSP7, BCAT1, STAT5B
